etofylline
Homo sapiens, DSigDB

Evidence: expression signature from Connectivity Map microarrays

Down in HL60 cells (2):
CLDND1, CSGALNACT2

Up in HL60 cells (1):
LINC00273

Down in MCF7 cells (1):
- LINC00273 (long independently transcribed non-coding RNA 273)
